Organism: Homo sapiens
Source: Harmonizome dataset LINCS L1000 CMAP Signatures of Differentially Expressed Genes for Small Molecules
Set type: small molecule perturbation
Association: gene-small molecule associations by differential expression of gene following small molecule perturbation
Measurement: gene expression by L1000 assay

Increased expression (60):
- 1060P11.3
- ACP3 (acid phosphatase 3)
- ADGRG1 (adhesion G protein-coupled receptor G1)
- AHNAK2 (AHNAK nucleoprotein 2)
- BEX3 (brain expressed X-linked 3)
- CAPG (capping actin protein, gelsolin like)
- CAST (calpastatin)
- CCN3 (cellular communication network factor 3)
- CHMP6 (charged multivesicular body protein 6)
- CLGN (calmegin)
- CLU (clusterin)
- COL14A1 (collagen type XIV alpha 1 chain)
- CTSB (cathepsin B)
- CXCL8 (C-X-C motif chemokine ligand 8)
- DDAH1 (dimethylarginine dimethylaminohydrolase 1)
- DUSP1 (dual specificity phosphatase 1)
- EMP3 (epithelial membrane protein 3 (MAM blood group))
- ENO2 (enolase 2)
- FAS (Fas cell surface death receptor)
- FTH1 (ferritin heavy chain 1)
- G0S2 (G0/G1 switch 2)
- GNG11 (G protein subunit gamma 11)
- GNPDA1 (glucosamine-6-phosphate deaminase 1)
- H3-3B (H3.3 histone B)
- HMGA2 (high mobility group AT-hook 2)
- HMOX1 (heme oxygenase 1)
- IGF2BP3 (insulin like growth factor 2 mRNA binding protein 3)
- IL13RA2 (interleukin 13 receptor subunit alpha 2)
- ITPR3 (inositol 1,4,5-trisphosphate receptor type 3)
- LGR5 (leucine rich repeat containing G protein-coupled receptor 5)
- MALL (mal, T cell differentiation protein like)
- MAP1B (microtubule associated protein 1B)
- MAP7 (microtubule associated protein 7)
- MAPKAPK3 (MAPK activated protein kinase 3)
- MMP1 (matrix metallopeptidase 1)
- NAMPT (nicotinamide phosphoribosyltransferase)
- NAV2 (neuron navigator 2)
- NEAT1 (nuclear paraspeckle assembly transcript 1)
- NELL2 (neural EGFL like 2)
- NIBAN1 (niban apoptosis regulator 1)
- NID2 (nidogen 2)
- NR2F1 (nuclear receptor subfamily 2 group F member 1)
- PAIP1 (poly(A) binding protein interacting protein 1)
- PCP4 (Purkinje cell protein 4)
- PEG10 (paternally expressed 10)
- PFN2 (profilin 2)
- PRKCH (protein kinase C eta)
- PSAP (prosaposin)
- RAB31 (RAB31, member RAS oncogene family)
- RRAGD (Ras related GTP binding D)
- S100A2 (S100 calcium binding protein A2)
- SFN (stratifin)
- SHTN1 (shootin 1)
- SPP1 (secreted phosphoprotein 1)
- SQSTM1 (sequestosome 1)
- STEAP1 (STEAP family member 1)
- TFPI2 (tissue factor pathway inhibitor 2)
- TSPYL5 (TSPY like 5)
- UCHL1 (ubiquitin C-terminal hydrolase L1)
- VAT1 (vesicle amine transport 1)

Decreased expression (62):
LYZ, SERPINA3, THBS2, EGR3, CXCL9, PCNA, GSN, HMG20B, JCHAIN, SLC1A1, HAT1, HLA-DQB1, CXCL11, IGKV4-1, FXYD3, FABP4, PTPRZ1, TPM1, TIPARP, TLR4, BAMBI, HLA-DMA, TCF4, CD74, TRIM22,
SDC2, LGALS4, HLA-DRA, ARNT2, IGFBP3, CA2, APOD, IGL, ERBB3, AHR, CEMIP2, MN1, POSTN, HLA-DRB1, FZD7, MOK, TFF1, CTSE, WIF1, HLA-DQA1, HLA-DPA1, TSPAN13, MX2, DLX2, ABAT,
IER3, CLTB, KRT6B, TIMP3, SELENOP, CEMIP, HLA-DPB1, HNMT, HOXB2, JAG1, CD40, CRIM1

Gene set: BRD-K71172276_N-(4-methoxyphenyl)-4-morpholino-6-(pyrrolidin-1-yl)-1,3,5-triazin-2-amine hw-gc-act02_A375_24.0_h_10.0_um
